Organism: Homo sapiens
Source: Harmonizome dataset LINCS L1000 CMAP Signatures of Differentially Expressed Genes for Small Molecules
Set type: small molecule perturbation
Association: gene-small molecule associations by differential expression of gene following small molecule perturbation
Measurement: gene expression by L1000 assay

Increased expression (78):
SPP1, DDIT4, WFDC2, XBP1, PLIN2, GCLM, HSPA1A, NMU, CFB, MAOB, FTL, GDPD5, GALNT6, SQSTM1, CXCL8, MMP7, PYCARD, LYPD1, CHI3L1, UGDH, DEFB1, CP, KIT, RGCC, G0S2,
HMOX1, MLLT11, ELOVL5, ADA2, TKT, AKR1C1, SEL1L3, LXN, HSPA6, 1060P11.3, UCHL1, GJA1, CLU, SYT1, TACSTD2, PAK1, ME1, CLDN10, GLIPR1, PTGS1, LPAR2, VTCN1, SLC34A2, LY96, DNAJB1,
BAG3, PRDX2, RNF167, RBP1, LGALS3, RARRES1, CDH3, KRT19, GAL, CFI, NPTX2, SERPINA5, PROM1, EPHA4, TXNRD1, ANXA2, CRABP2, PRKAR2B, ADM, ABHD4, VLDLR, SLC48A1, KLK10, ANXA1, HBB,
MDK, CA2, SLC7A11

Decreased expression (51):
BMP2, DLC1, MARCKS, FARP1, SKAP2, F13A1, ENPP2, C1orf116, CXCL9, POLR2L, SRC, PTGER4, LAMC1, MRPS16, PTCH1, GNG11, NFKBIA, HPGD, TFPI2, CCL19, TSPAN4, FUCA1, TYRP1, SEPTIN11, MAGEA12,
ADAMDEC1, TACC1, MAGEA6, HOXC6, GZMB, PTGDS, TFPI, PEG10, PLP1, CAPN3, NR4A3, CXCL13, CD24, ADGRG6, CCL18, EFEMP1, UBE2E3, FST, UGT2B17, CCR7, CCN1, TSPAN8, IGHM, ISG15, CANT1,
SRPX

Gene list: BRD-A56020723_CA-074-Me_HA1E_6.0_h_10.0_um
